Set: Idarubicin
Species: Homo sapiens
Database: Enrichr library LINCS L1000 Chem Pert Consensus Sigs
Set type: genes differentially expressed after treatment with a drug or compound
Resource: https://maayanlab.cloud/sigcom-lincs/#/Download

Up-regulated or higher (241):
OAS1, EGLN3, APOL6, TAP1, SOCS1, AGR2, TIMM22, BTG3, PSMB9, UPK1B, NADSYN1, BLCAP, PEG3, TUBB2A, CLEC2B, MYL6B, COX7B, PRPS2, CES2, GADD45G, INHBB, CEBPA, ATP8B4, LIG1, BTG2,
DDB2, CDK2AP1, PIDD1, ADO, TYMS, TIMM8B, TRIM21, APOBEC3G, RELB, CKB, ELP5, BANK1, TRIM22, RAMP1, ETHE1, TRIAP1, IFT25, RGS2, ANXA4, IRF1, HOXB7, ISG15, KCTD5, ATP2A3, RPS6KA1,
HOXB2, HMGCS2, PSMB8, IRF7, TNFSF10, ZDHHC11, AP1S2, UBE2A, IFI6, RBKS, IFI35, CA12, PYCARD, INA, GADD45B, JUN, GATA2, TTC39A, GSPT2, BECN1, KLF4, HLA-C, INPP1, AMPD3, ISG20,
CD9, CD83, ISCU, HLX, TNFAIP3, HLA-A, LY6D, CITED2, SLC25A4, CCL5, ARHGAP1, IFITM1, TIGAR, F8, APOL1, IER5, KRT5, FGFR3, SLC44A4, CD82, PINK1, USP18, PBX1, EGR2, POLR2L,
TYK2, LGALS3BP, MEIS1, RSAD2, PCNA, HERC6, RBP1, DEGS1, SAC3D1, JAM2, ABCG2, PPP2R3C, HOXB6, DRC9, HLA-B, BLNK, RAB11FIP1, ACSL5, RGCC, SLC2A10, NDUFB1, CXCL10, TNFRSF10B, NDUFS7, APOL2,
MX1, FDXR, KRT13, IFIT3, S100A7, TXNDC9, MYB, PTGER4, KCNJ2, ATP10B, CDKN1A, RPS27L, ATP5PF, GADD45A, FAS, BASP1, TMEM140, DTL, GPX1, PLA2G4C, TP53, MYCBP, SLFN12, PTGS2, CYBA,
CYB5R1, AEN, NDUFA8, IFIH1, RXYLT1, BHLHE41, RETSAT, UQCR11, CAMK2N1, HLA-F, GALNT12, OASL, GSTA4, PARP12, CLCA1, ING2, OAS3, MOSPD1, PMAIP1, IFIT1, IFI44L, PLK2, ZSWIM8, FUCA1, RTP4,
CLU, GCH1, PNP, MPDU1, HPGD, ATF3, IRF9, PERP, MAF, IFI27, KRT6A, IFIT2, TCEAL1, CCNG1, COQ9, MMP12, PHLDA3, FEN1, TOR3A, SESN1, UBE3B, TXNL4B, HERC5, CCND3, MICALL1,
OXA1L, DDX60, FOXO4, MEA1, SLC6A8, RBM34, TRIM29, SP110, BCL3, HSPB8, PPIF, PDGFA, IFI44, TKTL1, CXCR4, IGFBP2, TAX1BP3, P4HTM, KRT20, CEACAM6, CXADR, NAT1, ECM1, GPR18, LAMP3,
ERAP1, NINJ1, YBX3, ZMAT3, CCDC90B, CASP7, ATF5, CCR7, TOB1, ACYP2, OAS2, CCND2, TP53I3, TST, ALDH5A1, FXYD3

Down-regulated or lower (247):
FN1, HNRNPA2B1, AURKA, LIMCH1, AMD1, GLS, TMEM135, SERPINA3, NNMT, INSIG1, ISLR, ARHGAP12, CALB1, UBA6, PRC1, SUPT3H, FERMT2, SMARCC1, AKR1C3, LBR, S100B, MPZL1, PFKP, ADGRG6, ITGA6,
STX1A, FOLR1, TKT, TPP2, HMGCS1, RAPGEF5, TACSTD2, AMMECR1, PARPBP, HSPA6, MNAT1, AK4, YWHAZ, ASPM, KPNA2, CDR2, SCRG1, FOXJ3, TXNRD1, PKN2, KIF14, RHOBTB3, ITPR3, PIP4K2A, PDS5A,
GNB1, ITGBL1, RASA1, ALCAM, BUB1B, PIAS1, PDGFC, BUB1, MDFIC, CNN3, UPF2, DOCK4, CCNF, AKAP12, ENO1, MBD2, JPT1, ITPR2, KIF15, DPYD, OXR1, NUP205, KIF4A, CKS1B, GPSM2,
ZHX2, MBNL2, KIF11, HNRNPA3, DBF4, NTRK2, VPS13C, TULP4, PPFIBP1, GLIPR1, PNISR, HAS2, SLIT2, HMGB2, PIK3CB, RTN3, HMMR, SORBS2, SETD5, PRKDC, GABPB1, ATP9A, NF1, DENND1B, HNRNPDL,
NFIB, GPC3, CLTC, MYC, POLR3G, SPC25, PHF20, CHD1, SCD, UCK2, NMU, CENPE, KIF18A, NOTCH2, FXR1, ADIRF, ZFC3H1, JARID2, MET, AGO2, CCNB1, INPP4B, RAPGEF2, SLC7A11, NRIP1,
KIF23, CENPF, WAPL, HMOX1, STAM, TAGLN, MYO10, ANK2, SORL1, PUM1, CDCA3, NPC1, DLGAP5, MELK, PLK1, JMJD6, ROCK1, KLHDC10, CHD9, NCALD, PBK, AKR1C2, MKI67, IGF2BP2, CREB3L2,
KIF20A, DEPDC1, ANXA1, RNF38, GTSE1, NEK2, CIT, WAC, DDX10, CFI, TOP2A, LYZ, CDC20, LPP, PSRC1, A2M, ADK, EFEMP1, PLCB1, MLLT10, AKR1C1, ZC3H13, SETD2, GDI2, KIF1B,
ROCK2, DLC1, PKP4, PTPN12, TFPI, RAP2A, AGAP1, SMAD1, ALB, UBE2C, FRZB, SASH1, CEP55, CCNB2, SLC25A13, DNAJB1, UBE2S, SLC6A15, TTK, FUBP1, CBLB, NDNF, CDC27, TASOR2, ZMYM2,
TPX2, EDNRB, UBR5, TRAK2, PRPSAP1, STEAP1, NOTCH2NLA, ANP32E, ARID4B, ZMYM1, ECT2, SPAG5, LTBP2, E2F3, ATP1A1, TNC, PTK2, NPY1R, CEP170, NCAPG, LEPR, TCF7L2, BIRC5, EIF4B, NCOA3,
ARL6IP1, TCERG1, JCHAIN, EXT1, TBL1XR1, NUP50, TM4SF1, CCNA2, ARFGEF1, MSMO1, AHNAK, GSK3B, TTC3, CDKN3, FAM171A1, IGF2BP3, NDC80, VGLL4, TBCD, PHIP, ATAD2, MBNL1
